# Situ Capture Biotinylated Dcas9 GSE88817 1

Organism: Homo sapiens
Source: Enrichr library RNAseq Automatic GEO Signatures Human
Set type: genes differentially expressed between conditions of a GEO RNA-seq study

Up-regulated or higher (250):
ACRBP, ACTA2, ACTL9, ADA, ADAM19, ADAMTS10, ADCY6, ADGRE2, AHSA1, AIM2, AK4, ALDOA, ALDOC, ALX4, ANKRD55, ANO5, ARAP3, ARHGEF10, ARHGEF17, ARID5B, ATG14, BATF3, BMAL2, BRINP3, BTN2A2,
BTN3A2, BTN3A3, C1orf116, CALB1, CAPN5, CARD16, CCND1, CD300A, CD3D, CD44, CD47, CD48, CD52, CD82, CDH12, CDKN1A, CFH, CHCHD6, CHD4, CHORDC1, CLEC2B, CLEC2D, CMB9-22P13.1, CMTM6, COL6A1,
CPOX, CRIM1, CRISPLD1, CRTC2, CTNNB1, CYB5A, CYP27B1, CYTIP, DCAF13, DCAF8L1, DCT, DDX18, DDX47, DENND2B, DENND2D, DIRAS1, DLG4, DLK1, DNAJA1, DNTTIP2, DOK2, DPH1, DPH2, DTNA, EGFLAM,
EGLN3, EGR1, EIF4A2, EIF4G2, ELAC2, EME2, ETV6, FAM91A1, FAR2, FAS, FCGR2B, FGFR1, FKBP10, FKBP4, FOXJ3, FPR3, FSTL3, FSTL5, FYN, GBP3, GCA, GDF11, GNL3, GPATCH2, GPR68,
GPRC5C, GRIN2C, HECA, HIVEP2, HSP90AA1, HSP90AB1, HSPA1A, HSPA7, HSPA8, HSPB1, HSPE1, HSPH1, ICOSLG, IER5, IFI6, IGDCC4, IGFBP4, IL4R, IRAG2, ITGB5, ITGBL1, JADE2, JARID2, KCNJ8, KDM3A,
KIT, LAPTM5, LBHD1, LCP2, LMCD1, LPCAT1, LPCAT4, LTV1, LY6E, MAGEB16, MERTK, MGST1, MKRN9P, MME, MPZL2, MS4A2, MS4A3, MT2A, MUC15, MYADM, MYLIP, MYO3B, NAB2, NBPF10, NBPF26,
NFATC3, NKX2-2, NOL6, OAF, OPN3, OSMR, P4HA1, PBX1, PDLIM2, PEX5, PGK1, PHLDA1, PI16, PIK3C2B, PKM, PLEKHA2, PMM2, PPFIBP1, PPP1R10, PPP3CA, PRAG1, PRDM9, PRPF38B, PRRT2, PSD3,
PSMB9, PTPN22, RALGPS2, RASA4, RC3H1, REEP1, RGS20, RHOB, RLF, RNF139, RNF149, RNLS, RP11-364B6.2, RP11-766F14.2, RPL23AP25, RYR2, S100A1, S100A16, SELENOP, SELPLG, SEMA4B, SERPINE1, SESN3, SFXN3, SGK1,
SH3BGRL3, SIGLEC14, SIGLEC6, SLC40A1, SLC6A8, SLCO4C1, SMYD5, SPINK5, SQLE, STC1, STK17B, STOM, TANC1, TAPBPL, TCN1, TFB2M, TFRC, TGFB1, TGFBR2, THBS1, TMEM163, TNFRSF12A, TNFSF9, TOB1, TOR1AIP2,
TP53RK, TP63, TRBC2, TRIB1, TRMT1, TSC22D1, TSPAN32, TTYH2, TYW2, UBL5, UGT2B7, UROS, UTP25, VANGL2, VASH1, VSIG4, WIPF1, ZNF160, ZNF224, ZNF268, ZNF605, ZNF790, ZNF850, ZNF875, ZNF91

Down-regulated or lower (250):
POPDC3, RBMXL3, SPA17, SH3GL3, SPTB, PIMREG, ALG1L13P, PC, DYNLT2B, ALDH1A2, AKR1C1, SCG3, NR2F2, MMP15, PVRIG2P, UPF3B, SSX3, AP3M2, ZNF300P1, CEP164, SKA1, FANCC, UNC119B, SMPD4P1, MXD3,
DLG3, MAPK8IP1, PLCB4, KAT2B, IMMP2L, NUDT17, SPC25, NUDT3, SUV39H1, LZTFL1, TLCD4, CTNNBIP1, ERMAP, ZNF138, RPP25, ART3, RP11-402P6.9, PRC1, ARHGAP19, MND1, EEF1A1P8, FAXDC2, TKTL1, EFCAB10, RPL21P119,
DNAJC12, GK, MCUB, MLXIPL, ZNF33B, THEMIS2, RP11-115L11.1, LAMB1, RGS9, CKAP2L, PLA2G12A, TMEM80, LDHD, CTAG2, ARSG, ASF1B, THRA, CROT, PTPDC1, ITIH5, DRC4, ARMCX1, DONSON, CT45A10, DMC1,
SLC7A8, HNF4A, TMEM108, EPB41L2, FOXP4, IL23A, ERAL1, AGK, RELN, RP11-215A19.2, KDF1, RPSAP61, RPS2P7, CRYBG2, CISD2, VSTM4, GET1, NUP62CL, LSM11, NPHS1, RUFY3, TMEM38A, DHRS13, HAND2, PBK,
NT5C3B, TAF9B, NT5C3A, RBM41, DIAPH3, CCDC22, RAB27A, YPEL1, CRELD2, MTHFD1L, MLH1, RIPOR3, VHL, PRR11, TMEM106C, CPVL, EZH1, GCH1, TMCC2, POGLUT2, GPR179, RMI2, RP11-464D20.2, CENPH, PAX6,
SLC25A4, TRMT2B, ACE, PPP1R16B, RNF17, ADCK2, RPL13AP5, EEF1A1P4, SZRD1, C10orf95, CTC-550B14.1, ARHGAP24, ZNF726, MZT1, IZUMO1, ERFE, LRRC37A9P, KIF2C, TTLL7, CLCNKB, COL4A5, RCC2, ITM2A, PAGE1, RP11-345F18.1,
CBS, TMEM169, GRTP1, SLC68A1, SOSTDC1, ABRAXAS1, SNX15, MEIS3P1, SCAND3, IFT70B, BCAS1, BRME1, CH17-472G23.1, HINT2, MOCOS, GPR85, CH17-472G23.4, SASH1, HAT1, ATP6V0E2, DAAM2, HECW2, DCAF4L2, SPHK1, VIP,
LRRC37A16P, AKAP19, NAA11, FOXD3, SMPD3, SMAGP, KMT5A, DYNC2LI1, PROSER2, TAC1, LAMP3, TOR2A, ATPAF1, CUBN, DEUP1, STMN1, AMMECR1, WNT5B, PCSK6, PRPH, NATD1, WI2-1896O14.1, CXCL11, DECR1, CALCA,
HNRNPCP4, SRD5A3, AURKB, C17orf75, IQSEC2, SLC45A4, CSTF2, MOB3B, HFM1, BBS7, ALOX12, EEF1E1, MICALL1, SAE1, ING3, UBE2T, KLF15, HMGB3, XRCC1, C15orf40, ZNF572, FOXH1, FHIT, ZNF738, SLC25A23,
RP11-475C16.1, RDM1, TF, RP11-402P6.15, MNX1, CCDC152, MTCO1P12, SLC25A42, MOCS2, ZBED8, PLEKHH1, SLC22A23, CDCA8, AKR1C3, PLCXD1, EPPK1, KCTD15, PAN2, TSPYL6, MAEL, ESR2, DCHS2, WDR41, RCCD1, KRABD2

Study: GSE88817
